Gene list: ABCF1 knockdown 96h PC3
Species: Homo sapiens
Database: Enrichr library L1000 Kinase and GPCR Perturbations
Set type: genes differentially expressed after knockdown, knockout, mutation or overexpression of the named gene
Resource: https://clue.io/

Up-regulated or higher (300):
AAMDC, ABCB9, ABCD1, ACRV1, ACTL7A, ACTL7B, ADAM20, ADAM22, ADAM5, ADAMTS13, ADRA1D, AGFG2, AKAP4, ALDOAP2, ARIH2, ARR3, ASIC2, ASIC4, ASMTL-AS1, ATF6B, ATP2B3, B3GNT4, B4GALT7, BNIP1, BRD7P3,
C5, CACNA1F, CACNA1G, CAMK2B, CAPN11, CBX2, CCDC28B, CCDC70, CCIN, CDH8, CDK6, CDKL2, CEACAM3, CEP104, CFAP74, CIAO1, CNGB1, CNGB3, CNNM1, CPLANE2, CRHR1, CROCC, CST8, CTIF, CYLC1,
CYP2U1, CZIB, DCC, DCLK2, DDR1-DT, DGCR2, DLGAP2, DMRT1, DPF3, DR1, DUS2, DYRK1A, EEF1A1, EEF1G, EFR3B, EGR4, ELP6, EPB41L1, EPHA1, ERGIC3, F2RL2, FAM120C, FAS, FBXO24, FECH,
FGF23, FOXN3-AS2, FRMD8, FRS3, FSD1, FSTL4, GABRA3, GCK, GDF9, GEMIN7, GJA8, GLP1R, GML, GPATCH3, GPATCH4, GPR12, GPR52, GRIK4, GRIN1, GRIP2, GRM2, GSTT4, H2AC13, H2BC10, H2BC13,
H2BC15, H2BC7, HDAC6, HECW1, HERC2P3, HIGD1B, HNF4A, HRH3, HS6ST1, HTR4, HUWE1, ICAM5, IFNA6, IGHG1, IKZF2, INE1, IRS4, KCNA2, KCNC1, KCNC3, KCNIP2, KCNJ9, KCNQ2, KDM8, KIAA0509,
KIR2DS1, KIR3DX1, KLHL35, KMT2D, KRTAP5-9, KSR1, LATS1, LDHAL6B, LENEP, LGMN, LIMK1, LOC100131510, LOC100287483, LOC100506571, LOC730227, LRRN2, MAP3K12, MAP7D3, MBD2, MBL1P, MECR, METTL5, MGAT3, MGAT5, MKRN3,
MS4A5, MTMR8, MTNR1A, NAA11, NCR2, NDUFA2, NECTIN1, NENF, NEUROD4, NFRKB, NOP16, NOVA2, NR4A1, NR6A1, NRXN2, NYX, ODF1, OR2F1, OR7C1, OSBPL7, OXT, PACC1, PAX4, PAX7, PCDHB1,
PCNX2, PGLYRP4, PHAF1, PHLPP1, PIAS2, PIN4, PKD2L1, PKDREJ, PLA2G2F, PLCH1, POM121L2, POU3F1, POU6F1, PPP1R2C, PRORP, PRPS1L1, PRR34, PRSS53, PRY, PSG11, PSPN, PVT1, QTGAL, RAP1GAP, RBFA,
RBMXL2, RECQL5, RFX3, RGR, RGS6, RHO, RIMS1, RNF208, RPL13A, RPL17, RPL23A, RPL32, RPL34, RPL37, RPL39, RPL41, RPL7A, RPL9, RPLP1, RPS12, RPS13, RPS15, RPS18, RPS23, RPS24,
RPS27, RPS29, RPS3A, RPS4X, RPS6, RPS6KA6, RPSA, RUNX2, S1PR2, SCAND2P, SCN10A, SCN2B, SCNN1D, SHC3, SHCBP1L, SLC12A4, SLC12A6, SLC1A6, SLC22A14, SLC4A5, SLC5A7, SLC66A2, SOCS7, SOX15, SPAG11A,
SPTBN4, ST7, TAAR5, TACC1, TACR3, TADA2A, TAF12, TAF4B, TAF7L, TAS2R4, TBX5, TCP10L3, TEC, TERT, THRA, TIMM10, TLL2, TMEM74B, TNFSF18, TNR, TNXB, TOM1L2, TPSD1, TRAIP, TRMT9B,
TRMU, TSPO2, TSPY1, TSSK1B, TSSK2, TUB, TULP2, TXNL1, UBE2L6, UBOX5, ULK4, URB1, VPS45, WDR25, WDR59, WDR7, ZFPL1, ZNF236, ZNF419, ZNF550, ZNF696, ZNF778, ZNF79, ZPBP, ZSCAN5A

Down-regulated or lower (299):
AANAT, ABCC9, ABHD6, ACIN1, ADAM19, ADAMTSL4, AFF2, AFG2B, AGBL2, ANKZF1, AP4E1, APC, ASNSD1, ATP11A, ATP1B4, ATXN7L1, AVPR1A, B2M, BFAR, BLVRA, BMS1, BORA, BTN2A1, BTN2A2, CACNG1,
CADPS, CAMSAP2, CANT1, CARD10, CARD9, CASS4, CCDC33, CCDC82, CCL2, CCNJ, CD101, CDC20, CDC25C, CDH20, CEP43, CFAP43, CHD2, CMKLR1, CNDP2, COA1, CORO1B, CR1, CRYBA4, CSNK1G1, CUL4A,
CYTH4, DCP2, DHRS12, DHRS7, DLG5, DNAAF5, DNAH9, DNAI1, DNAJC3, DRC3, EEA1, EIF2AK3, EIF5A2, EML3, ENTPD7, ERC2-IT1, EVI5, EWSR1, F10, FABP2, FAM106A, FEM1B, FGD2, FGF18, FKBP15,
FMO4, FMO6P, FRMD4B, FUT2, G6PC3, GALK2, GBA3, GDF15, GGA2, GJB1, GK, GK3, GLCE, GMNN, GNAT1, GNAT2, GPR25, GPR32, GRN, GUF1, H3C6, HCFC1, HCG4B, HKDC1, HLA-DRB4,
HLA-DRB6, HMGB1, HMOX2, HNF4G, HNRNPA1, HNRNPK, HOXB5, HOXB6, HRC, HS1BP3, HSD3B1, ICA1, IL19, IL23A, IL5RA, INTS5, IPO8, IREB2, ITGB3, JPH2, JPT2, KCNA1, KCNC2, KEAP1, KPLCE,
KPNB1, KRCC1, KRT19P2, KRT36, LGALS14, LHX1, LILRA5, LINS1, LOC100506162, LOC399904, LPP, LRP2BP, LRRC23, LTB4R2, MAD2L1BP, MAGEA11, MAP3K2, MAPK8IP3, MARF1, MAU2, MCFD2, MDM2, MGC2889, MIA2, MLL4,
MLLT10, MLX, MON2, MOS, MTAP, MUC7, MYEF2, MYH15, N4BP2L2-IT2, NBN, NCBP1, NCOA4, NEUROG3, NOSIP, NPAS1, NPEPL1, NPM1, NTN3, NTNG1, NUDT13, NUDT7, NUP50, NUS1P3, NXPH3, OBI1,
OPRD1, OR12D3, OSGIN2, PARD6B, PCCA, PCNA, PCYT1A, PDE4D, PEX11A, PGAM1, PGGT1B, PHF3, PLA2G3, PLEKHG3, PMFBP1, POF1B, PPY2P, PRDM16, PRPF38B, PSG9, PSMA2, PTGIR, PTPRC, PTPRJ, RAB17,
RAB30, RAB35, RABEP1, RABEP2, RCE1, RELB, RFC1, RITA1, RNF41, ROR1, RPL30, RPL7, RPS2, RREB1, SASH1, SBNO1, SCN11A, SF3A2, SF3B1, SIGLEC7, SIPA1L3, SKP2, SLC22A4, SLC24A1, SLC25A13,
SLC25A16, SLC6A6, SLC8A1, SLTM, SMAD9, SNRPA, SNTB2, SOCS5, SORT1, SPHK2, SPR, SPSB3, SRCAP, SSR3, STAM2, STATH, STK3, STK38, STX2, SUPT5H, SVIL, TAAR3P, TAS2R3, TBC1D10B, TBR1,
TCHH, TEKT2, THAP11, TIMM9, TIMP1, TLK2, TLR2, TLR8, TMEM177, TMOD2, TNFSF8, TNPO1, TNPO2, TONSL, TPR, TRAF5, TRIM17, TRIP11, TRMO, TRPM1, TRPM3, TSC2, TSLIG2, TTLL5, TUBA4B,
TUBGCP3, UBC, UBE2D1, UNC93A, USP2, VSX1, WAPL, WDR55, XPNPEP3, XPO4, XYLB, YARS2, ZBP1, ZBTB6, ZCCHC8, ZDHHC7, ZNF221, ZNF280A, ZNF44, ZNF460, ZNF484, ZNF500, ZNF507, ZNF638
